# Altretamine_NCI-H596

Organism: Homo sapiens
Source: Harmonizome dataset Tahoe Therapeutics Tahoe 100M Perturbation Atlas
Set type: drug perturbation
Association: gene-drug perturbation associations by differential expression of gene following drug perturbation
Measurement: gene expression by RNA-seq

Altretamine perturbation in NCI-H596 cell line (Tahoe Therapeutics)

Increased expression (100):
- ZBTB20 (zinc finger and BTB domain containing 20)
- BTBD9 (BTB domain containing 9)
- GSK3B (glycogen synthase kinase 3 beta)
- NAMPT (nicotinamide phosphoribosyltransferase)
- PRELID2 (PRELI domain containing 2)
- RAB7A (RAB7A, member RAS oncogene family)
- SERPINE1 (serpin family E member 1)
- RUNX1 (RUNX family transcription factor 1)
- ALCAM (activated leukocyte cell adhesion molecule)
- SLK (STE20 like kinase)
- ZFAND3 (zinc finger AN1-type containing 3)
- TAS2R14 (taste 2 receptor member 14)
- PMEPA1 (prostate transmembrane protein, androgen induced 1)
- NF1 (neurofibromin 1)
- NBAS (NBAS subunit of NRZ tethering complex)
- IGFBP5 (insulin like growth factor binding protein 5)
- SPTBN1 (spectrin beta, non-erythrocytic 1)
- TPM4 (tropomyosin 4)
- RBM15 (RNA binding motif protein 15)
- PUM1 (pumilio RNA binding family member 1)
- CEMIP (cell migration inducing hyaluronidase 1)
- ACSL3 (acyl-CoA synthetase long chain family member 3)
- MSI2 (musashi RNA binding protein 2)
- ANKHD1 (ankyrin repeat and KH domain containing 1)
- FNDC3B (fibronectin type III domain containing 3B)
- EZR (ezrin)
- TRIO (trio Rho guanine nucleotide exchange factor)
- CTNNA1 (catenin alpha 1)
- GOLGA4 (golgin A4)
- PTPRK (protein tyrosine phosphatase receptor type K)
- TXNIP (thioredoxin interacting protein)
- MYH9 (myosin heavy chain 9)
- HIVEP2 (HIVEP zinc finger 2)
- HNRNPC (heterogeneous nuclear ribonucleoprotein C)
- CANX (calnexin)
- PABPC1 (poly(A) binding protein cytoplasmic 1)
- EGFR (epidermal growth factor receptor)
- GFPT1 (glutamine--fructose-6-phosphate transaminase 1)
- JMJD1C (jumonji domain containing 1C)
- DSCAM (DS cell adhesion molecule)
- KMT2C (lysine methyltransferase 2C)
- SQSTM1 (sequestosome 1)
- PRKCA (protein kinase C alpha)
- ANKRD17 (ankyrin repeat domain 17)
- LRRFIP1 (LRR binding FLII interacting protein 1)
- EXOC4 (exocyst complex component 4)
- PUM2 (pumilio RNA binding family member 2)
- ETNK1 (ethanolamine kinase 1)
- IGF2BP2 (insulin like growth factor 2 mRNA binding protein 2)
- LRP1B (LDL receptor related protein 1B)
- ARIH1 (ariadne RBR E3 ubiquitin protein ligase 1)
- ERRFI1 (ERBB receptor feedback inhibitor 1)
- SAMD4A (sterile alpha motif domain containing 4A)
- CDCP1 (CUB domain containing protein 1)
- CD44 (CD44 molecule (IN blood group))
- CDC42BPA (CDC42 binding protein kinase alpha)
- FXR1 (FMR1 autosomal homolog 1)
- ANKRD12 (ankyrin repeat domain 12)
- ZMYND8 (zinc finger MYND-type containing 8)
- MAP3K20 (mitogen-activated protein kinase kinase kinase 20)
- HSP90AA1 (heat shock protein 90 alpha family class A member 1)
- KMT2E (lysine methyltransferase 2E (inactive))
- SLTM (SAFB like transcription modulator)
- ITGB1 (integrin subunit beta 1)
- HMGA2 (high mobility group AT-hook 2)
- RBM26 (RNA binding motif protein 26)
- RAB1A (RAB1A, member RAS oncogene family)
- TPD52 (tumor protein D52)
- ASPH (aspartate beta-hydroxylase)
- RBPJ (recombination signal binding protein for immunoglobulin kappa J region)
- TOP1 (DNA topoisomerase I)
- GPATCH2L (G-patch domain containing 2 like)
- CCNL1 (cyclin L1)
- MORF4L2 (mortality factor 4 like 2)
- PLOD2 (procollagen-lysine,2-oxoglutarate 5-dioxygenase 2)
- BIRC6 (baculoviral IAP repeat containing 6)
- ELL2 (elongation factor for RNA polymerase II 2)
- BIRC3 (baculoviral IAP repeat containing 3)
- PARD3 (par-3 family cell polarity regulator)
- MCL1 (MCL1 apoptosis regulator, BCL2 family member)
- SEMA3C (semaphorin 3C)
- MYCBP2 (MYC binding protein 2)
- MYO1E (myosin IE)
- RPL23 (ribosomal protein L23)
- CSNK1A1 (casein kinase 1 alpha 1)
- SMARCC1 (SWI/SNF related BAF chromatin remodeling complex subunit C1)
- PHLDA1 (pleckstrin homology like domain family A member 1)
- RPS6 (ribosomal protein S6)
- MACF1 (microtubule actin crosslinking factor 1)
- SMC4 (structural maintenance of chromosomes 4)
- ENO1 (enolase 1)
- HOOK2 (hook microtubule tethering protein 2)
- LDHA (lactate dehydrogenase A)
- PGK1 (phosphoglycerate kinase 1)
- INHBA (inhibin subunit beta A)
- MMP1 (matrix metallopeptidase 1)
- N4BP2L2 (NEDD4 binding protein 2 like 2)
- PTGS2 (prostaglandin-endoperoxide synthase 2)
- SEC31A (SEC31 homolog A, COPII component)
- MED13L (mediator complex subunit 13L)

Decreased expression (100):
GAPDH, ERO1A, VIM, HSP90B1, EFNA5, PTMA, NDRG1, FN1, GBE1, IGF2, GPC6, RICTOR, FAM13A, TMSB10, SLC38A1, EEF2, MMAB, PDE4D, MT2A, HSPA5, DLG1, ARID4B, GCLC, PTK2, PRRC2C,
RPS16, SMYD3, ROBO2, OGA, ITGA6, NFIA, P4HA1, RORA, FMNL2, HSP90AB1, PLCB1, SEMA3A, ANKRD11, KDM4C, AKAP12, GNPDA1, TOP2A, FTL, ASH1L, PKM, AP3B1, CD55, ZNF292, GPRC5A, TENM3,
POLR2A, NAP1L1, AGAP1, PPP6R3, STC1, RAB10, LAMB3, MAML2, GLG1, MYOF, MDGA2, SBF2, RPLP1, CXCL8, GPHN, RPL35A, CAMTA1, NRG1, PITPNC1, ANXA2, EPS8, ANO6, LMO7, TPT1, PTPRM,
HNRNPA2B1, GOLGB1, UBR5, FTH1, AKAP9, ADAMTS6, TXNRD1, MAGI2, KANSL1, DOCK5, BPTF, RAD51B, WNK1, IMMP2L, SNX13, ARHGAP21, SPAG9, EIF4G3, LPP, CLTC, EXT1, PPFIBP1, PSD3, P4HB, MGAT5
